Organism: Homo sapiens
Source: Enrichr library RNAseq Automatic GEO Signatures Human
Set type: genes differentially expressed between conditions of a GEO RNA-seq study

Up-regulated or higher (250):
ABHD2, AC004556.1, AC145212.1, ADAMTS2, ADCY7, ADD3, ADGRG1, ADPRHL1, AHR, AHRR, AK4, AK8, AKR1C3, ALDH3B1, ALKBH5, ALX1, ALX4, ANO8, ARRB2, ASAP3, ATP1A1, ATP2B1, AVPI1, BDKRB1, BEND5,
BEX1, BHLHE40, BLOC1S5-TXNDC5, BMPR1B, BMS1P16, BTG1, BTG3, C17orf107, C1R, C2, CARD10, CCN5, CD68, CDKN2C, CELSR3, CFB, CFH, CFI, CHL1, CHURC1-FNTB, CLU, CPS1, CRABP2, CRACR2A, CRISPLD2,
CRLF1, CSF1, CST1, CST2, CTDSP1, CTDSP2, CYB561, CYP1B1, DBP, DDX3Y, DEPTOR, DGLUCY, DHFR, ECH1, EFHD1, EHBP1L1, EIF1AY, EMP2, ENKD1, ENO2, ENOX1, ENPP2, EPDR1, EPHA3, EPHA4,
ERRFI1, EYA1, EYA4, FGD4, FGL2, FLT3LG, FOXC2, FOXO1, FZD1, GALNT18, GASK1B, GBP2, GPAT2, GPC6, GPR68, GSDMD, GSTZ1, HDAC5, HEPH, HLA-A, HLA-C, HNMT, HPCAL1, ID1, IFI27,
IFI30, IFITM1, IFITM3, IGF2, IGFBP6, INSIG1, IRF2BPL, IRX1, IRX3, ITGA7, ITPR1, JUND, KCNK15, KCTD12, KDM5D, KDR, KIF20A, KLF13, LAMA3, LBP, LDB2, LEPR, LFNG, LGALS3, LIN7A,
LOC102724560, LPAR1, LPIN3, LRIG3, LRP5, LTBP4, LY6K, MARK1, MBP, MCAM, MEST, MID1IP1, MIDN, MLLT1, MLPH, MSC, MUC20P1, NCAPD2, NHSL2, NLGN4Y, NLRC5, NOMO3, NPIPA5, NQO2, NR1D1,
NR1D2, NRXN2, OXCT2, PAPLN, PAQR5, PARP3, PCDH18, PCSK1, PDE3A, PENK, PER2, PGM1, PHLPP1, PKDCC, PLCD4, PLEKHA4, PLIN2, PLPP3, PLPPR4, PLTP, PNP, POGLUT3, PORCN, PPL, PRG4,
PRKY, PROS1, PRRT1, PSIP1, PSMB8, PSMB9, PSME1, PTGFR, PTK2B, PTMA, RCOR2, RFX8, RIN1, RNF180, RNF208, RP11-407N17.3, RP11-452D12.1, RP11-507K12.1, RP11-673C5.1, RPS4Y1, RUNX2, SACK1H, SEMA3F, SEPTIN5, SEPTIN9,
SERPINB1, SERPINF1, SH3PXD2B, SHISA2, SHROOM4, SIK3, SIX2, SLC1A3, SLC38A5, SMAP2, SNX9, SOCS2, SORCS2, SOX4, SPATA18, SPOCK3, SPRY2, SPTLC3, STXBP2, SUMF2, SV2A, SYNJ2, TBC1D3K, TCEA3, TEF,
TLR4, TM4SF18, TMEM100, TMEM59L, TNS2, TOB1, TOP2A, TP53TG3D, TRIM9, TSHZ2, TWIST1, TXLNGY, TYMS, USP9Y, UTY, VEGFA, WASF3, XPNPEP1, ZBED1, ZBTB20, ZEB2, ZFY, ZNF362, ZNF395, ZNF503

Down-regulated or lower (250):
NPTXR, PPIP5K2, PSG4, BMP2K, LCE2A, HHEX, IL12A, PGM5, MCOLN1, SCD5, WNT16, GSTM5, HSPB8, MGAT5, RPS26P4, PAPSS2, KCTD4, CTTNBP2, SLC16A2, TRPC4, CENPE, AC013461.1, TAX1BP1, PUDP, ABCB4,
MTCO1P40, SYT14, RP11-235E17.2, PSG6, GLI2, GCNT4, ETNK2, KCTD7, RNF150, KIF5A, LRRN2, SYDE2, PCDH9, COL27A1, SCN9A, TMEM106A, PSPHP1, FZD4, CCL26, FRMD6, SYNPO2L, FADS2, CH17-431G21.1, SPECC1, ZNF542P,
CPED1, CASS4, TEX2, KIAA1549L, ARRDC4, AGA, OLR1, ATP11C, STX3, NEXN, ZRSR2, IVNS1ABP, SYNDIG1L, PLOD3, APBB1IP, RND3, CCDC81, WTAPP1, HSF2BP, FBLN5, LOX, ADGRE1, CREB3, ANKRD30B, MMP10,
KIAA1549, SLC26A2, SPP1, WWC2, SEMA6A, FRMPD4, ADAM19, HEBP1, CELF2, CYS1, UBASH3B, EIF2S3B, RIMBP3B, TMEM130, TNFSF12-TNFSF13, CNN1, DNAJC6, PHTF2, GAL, MCOLN2, DPP4, HSD17B14, EPHA2, MTND1P23, TTC38,
FYB1, GALNT6, HHIPL1, DENND1B, NAP1L2, FKBP1A, OR7E12P, SUSD5, NAV3, RNF14, PYROXD1, TGFB2, ZYX, ZNF804A, EXOC6, NPIPA8, THNSL2, RCAN3, SEMA5A, PRNP, MGARP, ABCB1, IGSF23, CERKL, TRAF5,
TOR1B, VAC14, ABCC9, DKK1, KISS1, TES, SAMD4A, CEP170, PSG7, DNASE1L1, GTF2F2, CD177, RP4-777O23.3, THBS1, CPE, DNAJB6, MFAP4, NABP1, SLITRK1, SPNS1, AP000769.1, VEGFC, GOLGA8B, GDF10, ESF1,
OXTR, PWP2, MTCO3P22, ATP10D, MAB21L1, AMIGO1, DACT3, RMDN2, F10, PSG1, CABCOCO1, PGM2L1, HMGB1P5, ENDOD1, CYP2U1, BST2, MAMDC2, FZD8, FAM177A1, TMEFF1, PLPP4, C19orf33, SCAMP5, AMPH, PSME4,
TSSC2, DTX4, SH2D5, SCIN, ERAP2, VOPP1, CEACAMP10, KCNJ8, PAGE5, AKAP6, GNPTAB, HS3ST3A1, HAND2, MPP4, PLA2G12A, CLGN, ASPN, SLC20A1, RPL24P8, GRIA3, PCDHB8, SERPINB7, FZD2, POLR3G, PTPRF,
PALLD, PTK7, SNCA, EML5, CMAHP, SPDL1, SYT16, PRDX6, PDCD1LG2, RASGRP3, CYB5R1, NUAK1, IGSF3, CSMD2, CNTN3, ITGA4, SLC35F5, PCDHA12, MAN2A1, FOLR3, CSF2RB, MOV10L1, PPM1K, MBOAT2, PHLDA2,
CAMK2N1, PTPRB, RASSF3, GATD3, SLC16A14, ARSJ, LHX8, FDPS, PSG9, AC244489.1, TMEM237, TMEM178B, PRSS12, CHIC2, ROCK1P1, CEMIP2, RBM24, SPINT2, TP53I3, TSPAN10, SPHK1, OR14I1, FAP, RPAP3, TBC1D3D

Gene set: Differential Juvenile Nasopharyngeal Angiofibroma GSE99247 1
Study: GSE99247
